Genes Up-Regulated In Expression In Retina Of 3 Wk R7E Spinocerebellar Ataxia 7 Mice GSE3634
Homo sapiens, Enrichr library HDSigDB Human 2021

Study: GSE3634
Set type: gene signatures collected for Huntington's disease research
Resource: https://www.hdinhd.org/

Genes (42):
LIMD1, ALDH8A1, DCAF4L2, LENEP, PTER, RNASET2, TOR2A, CTSZ, AKR1B15, MBP, CCKBR, ELOVL2, RIOK1, THUMPD1, AKR1B10, FABP7, RSAD2, DCAF4, PDE8A, GULOP, PIGP, NFYA, MBD4, SLK, GP2,
FAAP20, BTC, DCAF4L1, TM7SF3, BUB1B, FLAD1, ERAP1, CNNM2, YIF1A, ENTPD4, GRWD1, INTS14, ZNF24, HMGN5, GNB3, DERA, PIGO
